Organism: Homo sapiens
Source: Enrichr library Table Mining of CRISPR Studies
Set type: hits from tables of published CRISPR screens

Genes (36):
- ACTC1 (actin alpha cardiac muscle 1)
- ALPK3 (alpha kinase 3)
- BAG3 (BAG cochaperone 3)
- BRAF (B-Raf proto-oncogene, serine/threonine kinase)
- CAV1 (caveolin 1)
- CRYAB (crystallin alpha B)
- DES (desmin)
- DMD (dystrophin)
- DSG2 (desmoglein 2)
- DSP (desmoplakin)
- FBN1 (fibrillin 1)
- FKRP (fukutin related protein)
- FXN (frataxin)
- GLA (galactosidase alpha)
- LAMP2 (lysosome associated membrane protein 2)
- LMNA (lamin A/C)
- MYBPC3 (myosin binding protein C3)
- MYBPHL (myosin binding protein H like)
- MYH7 (myosin heavy chain 7)
- MYL2 (myosin light chain 2)
- MYL3 (myosin light chain 3)
- PKP2 (plakophilin 2)
- PLN (phospholamban)
- PRKAG2 (protein kinase AMP-activated non-catalytic subunit gamma 2)
- PTPN11 (protein tyrosine phosphatase non-receptor type 11)
- RAF1 (Raf-1 proto-oncogene, serine/threonine kinase)
- RBM20 (RNA binding motif protein 20)
- RYR2 (ryanodine receptor 2)
- SCN5A (sodium voltage-gated channel alpha subunit 5)
- SCO2 (synthesis of cytochrome C oxidase 2)
- TAFAZZIN (tafazzin, phospholipid-lysophospholipid transacylase)
- TBX20 (T-box transcription factor 20)
- TNNT2 (troponin T2, cardiac type)
- TPM1 (tropomyosin 1)
- TTN (titin)
- TTR (transthyretin)

Gene list: Cardiomyopathies carrying important ipsc overview, PMC6770343 (Table2)
Study: PMC6770343
